Set: BRD-K19295594_-666_U937_6.0_h_11.1_um
Species: Homo sapiens
Database: Harmonizome dataset LINCS L1000 CMAP Signatures of Differentially Expressed Genes for Small Molecules
Set type: small molecule perturbation
Association: gene-small molecule associations by differential expression of gene following small molecule perturbation
Measurement: gene expression by L1000 assay

Increased expression (91):
AARS1 ADM AREG ARHGAP29 ARL4C ARMCX2 ASNS ASPN ATF3 ATF4 CADM1 CARS1 CD24 CDH11 CEACAM7 CEBPG CHAC1 CHIC2 CLCA1 CLIC4 COG5 CRABP1 CRIP1 CXCL14 DDB2
DDIT3 DDIT4 DKK3 DOK5 DUOX2 EGLN3 EIF5 EMP1 ERBB2 FHL1 FOXF1 GARS1 GPA33 GRB10 GULP1 HSD17B6 IGFBP2 ISG20 JAM2 KLF6 LGALS1 LGALS4 MAB21L2 MAP1LC3B MCL1
MT1E MTHFD2 NFIL3 NPTX2 OLFM4 PAPSS2 PCK2 PHLDA1 PLAGL1 PLK2 PROM1 PSAT1 RAB21 RFTN1 RGCC RGS1 RGS5 RNASE1 RNF114 RPS6KA2 SEL1L3 SERPINB1 SGCB SHB SHMT2
SLC12A2 SLC1A4 SLC35A3 SLC3A2 SLC7A11 SOX11 SOX9 SPINK4 ST6GALNAC5 SWAP70 TRIB3 TSC22D3 TXNL4B VEGFA VNN1 WARS1

Decreased expression (51):
1060P11.3, BAG3, BST2, C2CD2, CALM3, CANT1, CD200, CHERP, COL7A1, DNAJA1, DNAJB1, DSP, EGR3, EPHX1, F13A1, FLRT2, HAL, HPGD, HSPA1A, HSPA2, HSPA6, HSPA8, HSPH1, JADE2, KRT17,
KRT7, LY6D, MAGEA12, MAGEA3, MAGEA6, MARCKS, MNDA, NKX3-1, PEX6, PNP, PODXL, RAB5C, RPL22, RRS1, SERP1, SMARCA2, SYNE3, TBC1D4, TCN1, TFPI2, TLCD3A, TPM4, TSPAN8, TUSC3, USP7,
XPO7
